# Trametinib (DMSO_COLO 205

Organism: Homo sapiens
Source: Harmonizome dataset Tahoe Therapeutics Tahoe 100M Perturbation Atlas
Set type: drug perturbation
Association: gene-drug perturbation associations by differential expression of gene following drug perturbation
Measurement: gene expression by RNA-seq

Trametinib (DMSO perturbation in COLO 205 cell line (Tahoe Therapeutics)

Increased expression (100):
MBNL2, BTBD9, N4BP2L2, NEBL, GFPT1, FNDC3A, FNDC3B, PCCA, PLSCR2, INTS6, PHF3, SLC2A1, DNAJC3, HKDC1, AGAP1, DST, ZSWIM6, KIF16B, VEGFA, PDZD8, ARRDC3, GBE1, DSCAM, CYP3A5, SEL1L,
ATXN1, FNIP1, MUC13, GNPDA1, USP12, GSDMB, HSPA9, KDM4C, PHC3, NFE2L1, HNRNPA1, NDRG1, KDM6A, SCARB1, JMY, IGFBP3, ZNF292, PDS5B, AARS1, PIP5K1B, PPP1R15A, UBL3, UTY, AKAP13, ZNF652,
ERO1A, VPS13B, RNF145, ABCA1, IFIT2, EHF, CASK, MYO5B, TM4SF19, MLPH, SFTPA2, ZNF148, KAZN, CEMIP2, CTNNA1, MED13L, COBLL1, BNIP5, ITM2B, IARS1, TENT2, ALDH1A1, ERP44, WDFY3, RAB6A,
ARGLU1, EPB41L4B, UBR2, PPP6R3, HECTD1, GORASP2, RBCK1, CCPG1, ZHX2, UBR5, KIF26B, EEF1A1, HIVEP2, ARID4A, ZMYM2, SETX, COPG1, PACSIN2, MYO10, ZFAND3, APOL2, CDK19, GOSR2, P4HA1, SMARCA2

Decreased expression (100):
- TPT1 (tumor protein, translationally-controlled 1)
- CHST11 (carbohydrate sulfotransferase 11)
- HSP90B1 (heat shock protein 90 beta family member 1)
- B2M (beta-2-microglobulin)
- GAPDH (glyceraldehyde-3-phosphate dehydrogenase)
- PTMA (prothymosin alpha)
- MACC1 (MET transcriptional regulator MACC1)
- ZMYND8 (zinc finger MYND-type containing 8)
- HLA-B (major histocompatibility complex, class I, B)
- EZR (ezrin)
- LCN2 (lipocalin 2)
- ITGA6 (integrin subunit alpha 6)
- RHOBTB3 (Rho related BTB domain containing 3)
- RUNX1 (RUNX family transcription factor 1)
- HSPA5 (heat shock protein family A (Hsp70) member 5)
- ATP11A (ATPase phospholipid transporting 11A)
- EPSTI1 (epithelial stromal interaction 1)
- SYNE2 (spectrin repeat containing nuclear envelope protein 2)
- VCL (vinculin)
- MEIS2 (Meis homeobox 2)
- LOC102724023 (glutamine amidotransferase class 1 domain containing 3B)
- H1-0 (H1.0 linker histone)
- PERP (p53 apoptosis effector related to PMP22)
- EPHB2 (EPH receptor B2)
- RPL35A (ribosomal protein L35a)
- NF1 (neurofibromin 1)
- RPS6 (ribosomal protein S6)
- ANXA2 (annexin A2)
- TMPRSS4 (transmembrane serine protease 4)
- PRKCA (protein kinase C alpha)
- B4GALT5 (beta-1,4-galactosyltransferase 5)
- TMSB10 (thymosin beta 10)
- ABLIM1 (actin binding LIM protein 1)
- TOP2A (DNA topoisomerase II alpha)
- XAF1 (XIAP associated factor 1)
- SPATA13 (spermatogenesis associated 13)
- STAT1 (signal transducer and activator of transcription 1)
- ATP1B1 (ATPase Na+/K+ transporting subunit beta 1)
- MAP3K5 (mitogen-activated protein kinase kinase kinase 5)
- FTL (ferritin light chain)
- RPS24 (ribosomal protein S24)
- MKI67 (marker of proliferation Ki-67)
- RRBP1 (ribosome binding protein 1)
- MT2A (metallothionein 2A)
- SLC38A1 (solute carrier family 38 member 1)
- LRCH1 (leucine rich repeats and calponin homology domain containing 1)
- EGR1 (early growth response 1)
- NCKAP5 (NCK associated protein 5)
- GMDS (GDP-mannose 4,6-dehydratase)
- EXT1 (exostosin glycosyltransferase 1)
- GCC2 (GRIP and coiled-coil domain containing 2)
- RPL23 (ribosomal protein L23)
- GCLC (glutamate-cysteine ligase catalytic subunit)
- FOS (Fos proto-oncogene, AP-1 transcription factor subunit)
- IFI6 (interferon alpha inducible protein 6)
- TM4SF1 (transmembrane 4 L six family member 1)
- HLA-C (major histocompatibility complex, class I, C)
- IFI27 (interferon alpha inducible protein 27)
- ARHGAP5 (Rho GTPase activating protein 5)
- NAMPT (nicotinamide phosphoribosyltransferase)
- PTBP3 (polypyrimidine tract binding protein 3)
- RBM39 (RNA binding motif protein 39)
- PATJ (PATJ crumbs cell polarity complex component)
- SDC4 (syndecan 4)
- PLSCR1 (phospholipid scramblase 1)
- SEC31A (SEC31 homolog A, COPII component)
- RPS8 (ribosomal protein S8)
- PARP14 (poly(ADP-ribose) polymerase family member 14)
- C6orf132 (chromosome 6 open reading frame 132)
- TMC5 (transmembrane channel like 5)
- RNF43 (ring finger protein 43)
- WSB1 (WD repeat and SOCS box containing 1)
- TMEM62 (transmembrane protein 62)
- S100A10 (S100 calcium binding protein A10)
- ITPKC (inositol-trisphosphate 3-kinase C)
- SPRED2 (sprouty related EVH1 domain containing 2)
- NCOA7 (nuclear receptor coactivator 7)
- EPS8 (EGFR pathway substrate 8, signaling adaptor)
- PAN3 (poly(A) specific ribonuclease subunit PAN3)
- S100A6 (S100 calcium binding protein A6)
- LOC112694756 (uncharaterized LOC112694756)
- IL20RA (interleukin 20 receptor subunit alpha)
- RPL34 (ribosomal protein L34)
- YWHAZ (tyrosine 3-monooxygenase/tryptophan 5-monooxygenase activation protein zeta)
- IRS2 (insulin receptor substrate 2)
- MX2 (MX dynamin like GTPase 2)
- MORF4L2 (mortality factor 4 like 2)
- ZNRF3 (zinc and ring finger 3)
- PARP4 (poly(ADP-ribose) polymerase family member 4)
- DSTN (destrin, actin depolymerizing factor)
- NUCKS1 (nuclear casein kinase and cyclin dependent kinase substrate 1)
- CALM2 (calmodulin 2)
- MAN1A1 (mannosidase alpha class 1A member 1)
- IRF1 (interferon regulatory factor 1)
- CTNNB1 (catenin beta 1)
- FOXP1 (forkhead box P1)
- NRIP1 (nuclear receptor interacting protein 1)
- ERRFI1 (ERBB receptor feedback inhibitor 1)
- RIGI (RNA sensor RIG-I)
- NKD1 (NKD inhibitor of Wnt signaling pathway 1)
